Set: Induced Repressor Hic1 Suppressive GSE90468 1
Species: Homo sapiens
Database: Enrichr library RNAseq Automatic GEO Signatures Human
Study: GSE90468
Set type: genes differentially expressed between conditions of a GEO RNA-seq study

Up-regulated or higher (250):
STK39, ITGA4, CTSZ, C22orf39, GPR25, ZNF276, CCDC157, MMP9, LRRC37BP1, LFNG, KIAA0232, LRRCC1, SLC25A44, UBE2A, ZNF71, WDFY4, ARL2, LIME1, RIC8B, REC8, MYO5B, BATF, HLA-DQA1, PMF1, CBX2,
EFCAB8, SANBR, SYNJ2BP, LMF2, MELTF, PPP1R12C, FBF1, ABCA13, TTLL13, TMEM50B, MYO18A, ZNF527, CFAP44, CCDC88B, MRNIP, SMURF2, PMF1-BGLAP, EMCN, SLC25A24, ORMDL3, FLVCR2, SERF1A, RP11-33O4.2, RIPK1, DSN1,
TGFA, GRAP2, SNX20, SLAMF7, SLF2, TLR5, MTMR1, FAM149B1, HTATIP2, CPLANE1, MAL, DENND5A, ABCC2, PARP4, PLN, CERKL, FAT2, CH17-5A7.1, GPR87, ENO2, TBKBP1, CCDC107, CXCR6, CD27, SH2B3,
SPSB1, IL1B, NCBP3, N4BP3, ATP2A3, ZDHHC12, RBBP4, FAM156A, CDK2AP2, RP11-295P9.13, NSG1, RBM6, SGCB, S100A6, CYBB, HERC2P9, ETV7, DMD, STX2, TGM2, AMN1, NOSTRIN, CCNL2, MXRA8, RP11-266K4.1,
SYT11, TNFSF13, TRAM2, RAD54L, AGAP12P, CPT1A, IDS, TCAF2, DAZAP2, ELOCP19, TRNAU1AP, DOCK9, FAM219A, ANKEF1, LPGAT1, TRIM14, CABLES2, ADD1, CLK2, CCR1, EPM2A, RP4-742C19.12, THEM6, SCARB2, C5orf58,
FBXO9, ANK3, RP11-124L9.1, CHI3L1, AP2A2, SCAMP2, SYPL1, ZNF33B, WDR5B, MGST3, HLA-DRA, GRAMD1B, SMG6, TRAPPC10, ANLN, HLA-DPA1, RNF166, ALAD, CTC1, RP11-61L23.2, CYB5R5, TINF2, CEP78, PRKRA, INAVA,
PPP1R21, HNRNPH2, MAGIX, SEMA4A, IDO1, CBFB, ZBTB26, PRMT2, IQCN, TPTE2P2, SCRG1, DDX5, ZBTB42, ATP13A2, ZC3H10, ABR, C10orf95, CXCL8, SYK, FAM76A, CYSRT1, E2F7, ZFP62, SLC2A4RG, LRFN3,
SCMH1, PLP2, PABIR2, DPY19L2, ZNF70, MIIP, DPY19L2P1, RPL38P4, ZNRF1, IL1R2, VANGL1, C1RL, RP11-50E11.2, FGD2, KBTBD7, VCF1, RRAGC, OGG1, POLN, CSGALNACT1, CASK, EPHA1, MSANTD2, ARRB2, TOP6BL,
ZNF367, KIF5A, NAP1L3, NAB1, ENTPD5, BCL11B, LDLRAD4, C4orf46, LIPA, ZNF175, LAT, PLIN2, CXCL9, ARHGAP4, APOBEC3G, TP53BP2, CCDC71L, CAPN2, PDLIM1, KIF16B, VPS26A, RP11-757F18.3, DUSP18, MYO5C, TCEAL1,
RP4-583P15.15, AJUBA, TNIP2, BRIP1, LRRC37A4P, DSTNP1, LYZ, CUZD1, LAPTM4A, MT2A, ARB2BP, SVIL2P, SNX10, CDH12P2, SRSF5, RFX2, STMN1, DNAJC6, TCEAL3, AKT1, CD8B, ADAM22, APOL3, CIITA, INO80E

Down-regulated or lower (250):
MYO1D, MDM2, PHEX, GHITM, C21orf140, ZBTB47, CABYR, CHN1, SIPA1L2, ABL2, ABAT, CAMK2B, DIP2C, KBTBD8, ZC3H12C, CPM, PTPN12, GPR18, PTGER4, GNG4, TGFBR2, NAMPTP1, FAM174B, KLRD1, BACE2,
SRD5A3, HOMER2, REPS1, GRAMD4, OSBPL10, RAPGEF2, MTCL3, WDFY3, HSD11B1, MRC2, HPGDS, MCOLN2, TG, ITPRIPL2, SNX33, SNORC, HDAC9, DUSP5, KIF26B, KLHL29, STMND1, CD226, ADAMTSL5, ADGRE2, FNDC3B,
PPFIBP1, YBX3, CD79B, SMIM10L2A, OBSL1, TSPAN4, RASD1, TBL1X, CXCL13, CREB3L2, PDE2A, AGFG2, SIAH2, FGF2, ELAPOR1, CCL20, COL1A2, PNMA8A, CCN1, LRIG1, RAPGEF3, SHF, SPARC, SULF2, RP11-55J15.2,
SRA1, IQGAP2, RASGRF2, HVCN1, HMGB1P17, AHI1, EGR4, RGPD8, COL27A1, PDZK1, DOCK1, EBI3, PLAT, TENM2, UBE2E2, RNF152, PARD3, NCR3, FBXW11, TNFSF10, PMP22, ZP3, PHACTR2, KRT79, ENPP1,
PYGL, IL16, KCNJ15, CD82, TIAM1, NEBL, RGS6, SYNJ2, CMBL, TNC, ID2, EGR2, NPDC1, ZNF704, EDN1, PLK2, PDCD1, CD48, MAPRE2, CD83, DUSP2, TNS1, SRRM3, CRIP2, LRRC8D,
IGFBP4, TRBV5-1, ADAM19, NPAS2, DACT3, TMEM231, TMEM200B, G0S2, LAIR2, PPP1R2, ADAMTS1, CSRP2, EXOC3L2, FAM43A, ATP8B1, PIK3CG, TRIO, MAP7, LONP1, PHLPP1, CHD7, ECHDC3, QSOX1, LRRC8C, CTSH,
RHOB, KL, SMAD1, HOPX, FMOD, OVOL1, PCCB, NID1, SPRY4, VCAN, MSI1, ABCC1, DBT, CD160, SLC16A2, PREX1, BCAR1, TRIM71, COL6A2, RTN2, FILIP1L, TGFBR3, PRRX2, SRGN, AFAP1L2,
LRP6, CLECL1, SQLE, PIP5K1B, PNMA2, CD80, SLC16A14, PTPN13, GLIS3, PTGER2, MYO1E, SNX30, EVC, CDHR3, CKB, IL2, CYTL1, SHC4, MYH10, CMTM6, BMPR2, CYB5R2, REEP2, MOB3B, MTX2,
NTRK3, GJD3, SNCA, LYPD3, EIF2D, KCNJ2, PTK2, PHTF2, TRIB2, NCOA7, TNFSF9, DGKI, GRIK4, DKK2, NCR3LG1, PER1, BEGAIN, TTYH2, UBXN10, AKAP12, PTGIR, KCNN4, EVA1C, HSD17B12, WBP1L,
RPS6KA3, RASSF4, MBTPS2, RP11-176H8.1, C8orf44-SGK3, MB21D2, ADGRL2, KCNG3, ETV3, COL3A1, ENC1, CLIC6, AIM2, MPZL3, TNIP3, GNAI1, TMEM132A, TNFSF4, FAM234A, GPR171, SIGLEC9, DPF3, APOD, LRRC8B, NPTX2
